Organism: Homo sapiens
Source: Harmonizome dataset LINCS L1000 CMAP Signatures of Differentially Expressed Genes for Small Molecules
Set type: small molecule perturbation
Association: gene-small molecule associations by differential expression of gene following small molecule perturbation
Measurement: gene expression by L1000 assay

Increased expression (47):
CHAC1, CARS1, MAGEA6, ACSL1, NUPR1, STXBP1, FTH1, KRT5, SCYL3, DHRS7, LCN2, ZKSCAN1, TPP1, PLCB1, PCK2, SCPEP1, CD163, CD14, EPHX1, TCN1, SARS1, H2BC5, CHI3L1, ASNS, 1060P11.3,
H2AC6, NQO1, CCPG1, H2BC21, SQSTM1, GRB10, ITGA10, AARS1, MME, TPD52L1, GRN, TRIB3, CYP4B1, MTSS1, PFN2, H1-2, CTSB, MAGEA3, CAMK2N1, TSC22D3, WIPI1, H2BC12L

Decreased expression (115):
ACAT2, AHSG, APOA2, APOBEC3B, ARHGDIB, ASF1B, ASPM, AURKA, BIRC5, BRCA1, BUB1, CCL2, CCNA2, CCND2, CDC25A, CDC45, CDC6, CDCA3, CDK1, CDKN3, CENPE, CENPF, CENPN, CENPU, CHEK2,
CKS1B, CKS2, CXCL14, CXCL3, CXCL8, DHFR, DLGAP5, DNM1L, DONSON, DTL, EFEMP1, EXO1, EZH2, FABP5, FANCI, FEN1, FOSL1, FST, GAL, GINS1, GINS2, GPRC5A, GTSE1, HELLS, HEPH,
HMMR, HOPX, ID1, IGFBP3, INPP4B, ITM2A, KIF14, KIF15, KIF20A, KIF23, LIG1, LPAR1, MAP7, MCM10, MCM2, MCM5, MCM6, MCM7, MELK, MKI67, MT1M, NCAPG, NDC80, NOLC1, NUSAP1,
PBK, PCLAF, PCNA, PDE4B, PDSS1, PLK4, POLE2, PPARG, PRC1, PRIM1, RACGAP1, RAD51AP1, RBP4, RCAN1, RFC3, RRM2, SHCBP1, SMC2, SPAG5, SPARC, SPC25, SPINK1, SPON1, SRSF7, STMN1,
SUV39H1, TFDP1, TFPI2, TMEM109, TMEM97, TMSB15A, TOP2A, TPX2, TRBC1, TSPAN8, TTK, TYMS, VRK1, YKT6, ZWINT

Set: BRD-K12502280_TG-101348_HCC515_24_h_1.11_um
